Organism: Homo sapiens
Source: Harmonizome dataset GEO Signatures of Differentially Expressed Genes for Viral Infections
Set type: virus perturbation
Association: gene-virus associations by differential expression of gene following viral infection
Measurement: gene expression by microarray

Increased expression (300):
AREG NCAN CDK5R2 CHPF ACOD1 ACSL1 ATF2 NSG2 NPM3 NFU1 AUP1 GDAP1 RAD52 RASSF7 SLC66A1LP SLC9A7 IMPG2 ZDHHC6 LOC646708 CALM2 OR7G2 DRC12 MED30 TRPM1 PLCL2
TNFRSF14 CPLANE2 PRELID3B NCOR2 CCT8 MT1H SMG7 SLC29A4 SLAMF7 CDV3 NPTX2 COQ6 MRPL27 RAPGEF5 PAQR6 ZNF398 GNG12 MBTD1 MYO15A OOEP CLEC4D PDP2 GABPB1 GRID2 CLVS1
RSAD2 EPCAM GLRA4 ZNF615 WDR20 NFE2 BAG3 TUBA3E PPIE MED18 POLE3 BCL2L14 EPRS1 SULT1C4 PLAU DKFZP547J0410 CPSF4 MYCBP LHX2 TTC21A DDA1 GBP6 C6orf136 PREP FRS2
CTXN2 ATP5MC3 MAP2K6 PSTPIP1 TMEM59L GTPBP10 CXCL17 TMEM203 HACL2 CTSA THUMPD2 MAT2B NGEF SMPD1 TTC6 DNAJC6 BRIP1 B4GALT5 CA5BP1 SLFN12L VSIG10 TRDN PHACTR3 GPR180 SSBP1
GSTM2P1 UBL4A MGC16275 MARCKSL1 HNRNPA3P1 BTC CD52 SETD1A STK11IP ZWINT STOML1 POPDC3 SLC35B3 DNAJC16 CCDC40 HERC6 PI4KA METTL14 APAF1 SLC28A1 RFLNA ZNF687 RPH3AL NUAK2 CCNB1IP1
PPY GFPT2 TOX2 CD80 NAV1 CLGN ARHGEF40 ANKFY1 CIMIP5 PRP4K PRKCQ PLD2 PFKFB1 DTX2 SNAI3 NRAS PTPRN2 ING4 KLF7 LHFPL6 HPCAL1 ING2 LAMA4 STK3 SOAT2
ASIC3 TMEFF2 FHIP1A PTPRQ ADAMTS12 UGT1A8 MPDU1 PCYT1B CPSF7 MAP6 ZNF496 HAMP SNHG9 SERPINA3 CD180 MMP25 GP1BA NCOA5 CFAP36 IPO8 ICAM5 ADCY1 IRX2 MTA3 PDE6B
AP2A1 MOB1B FAM25C SRPX2 PRF1 NFAM1 SPATA46 WARS1 MEP1A LTB4R RWDD2A HACD3 SACK1D LINC00294 SAP30 OR1D4 YY1 POLR2C FAM199X ADGRE4P COCH MDH1B ZFAND1 HDAC4 ZNF112
FAM131C LOC100129831 GLO1 CBFB GDPD5 SPRR3 PATL1 TSC22D3 PYY RAI14 CAVIN3 MYD88 CHCHD2 TMEM25 CTSF ZNF609 ALX4 FAM174B SUN5 C4orf46 SUGT1P3 AARS2 KRT24 FSAF1 FOXC1
MRM2 CHAF1B HROB ANXA13 BDH1 IMP4 ANGPTL1 CSDC2 PGA3 OR7E47P VPS53 SLC9A8 TWNK CIMAP1D GPR119 ZC3H15 SLC39A9 P4HA3 USP46 TBCCD1 SAMSN1 RRAGD USP40 NOX4 TNRC18
SLC5A2 EPM2A FOXE3 NUDCD2 C3 LRRC17 TMEM179B AFF4 CDC42SE1 ZBTB32 NUP98 CRYL1 IL13RA2 TACSTD2 RNASET2 DPPA4 S100A3 UCK2 ZNF616 RPUSD2 H1-0 CKAP4 H3C2 UBFD1 MS4A1
GSTK1 RANBP2 NOX3 LINC02907 BCAR1 MYO1G GTF2H3 CNTLN KCND3 RBP7 TAF7L CCDC187 MRPL15 B3GALT5 TESK2 TAGAP PRSS37 PDIA5 ARK2N EIF4G1 PRPF38A SIAH2 HACD2 MAP4K1 TMEM132A

Decreased expression (300):
CACYBP, EGFL7, FBP1, NUP107, GALNS, LOC100147773, TXLNB, TMEM132D, TTLL8, GTF2IRD2, CNTD1, CDH18, CTSZ, ARMCX1, CHMP7, CCDC28B, MYH6, TMEM217, LZIC, NODAL, AFG2B, KLC4, METTL3, OC90, LAMP2,
SMARCD2, TUT4, DCXR, CARNMT1, IFNA10, FGF3, CLRN1, MAP2K4, TENM3, HOXC4, PCLO, NOP9, GPRC6A, STT3B, ENO4, AKAP6, TP53BP1, CHST11, GRIK3, TRNAU1AP, SAMD4B, PLXNB1, PNLIPRP2, B3GNT9, TAMM41,
FAM30A, GCFC2, POLR2K, ZNF726, PLTP, ANKRD40, PGR, LIMD2, ANAPC11, ZNF277, CDKN1C, FHDC1, CRYZL1, MRPL13, MAN2C1, ATP10A, RTKN2, ID4, RIMBP2, C1RL, ACMSD, CXorf38, PCDHA9, PRB1, MRPL14,
SSX4, LRP6, SEPHS2, COL6A3, NEDD4, KLHL21, SLC39A3, GMPPB, E2F4, DYNLT5, FYN, SP5, ACER3, RPL13AP3, CAPZA3, TRIP6, PMP2, HOXB4, C11orf24, MRPL12, HSP90AB3P, ERFE, PTK2, ZNF207, THBS3,
SIPA1L2, POLR2E, ALAS2, MACF1, KRT23, DNASE2, CDK5RAP3, NR4A1, RHNO1, ITPRIPL2, SP8, RTP4, PNLDC1, EIF5AL1, KLHL6, S100B, DSC2, PRKAG2, PIH1D1, DYNLRB2, RIT1, RBM28, PIBF1, DSEL, LRRC26,
LAMA2, AGPAT3, C1orf226, PPHLN1, KCNS3, SLC5A11, GIGYF1, ZC3HAV1L, SNX30, ITIH5, LRRN3, MBD6, GLYATL2, CDCP1, ACTG1, FANCC, ARHGDIB, CCDC62, ARHGEF9, EPAS1, KCNK3, EHD4, MIMS2, TSC22D2, TRIM59,
DVL1, SLC25A16, CD276, MORN4, NKX2-1, DNAI1, YWHAG, CCDC87, TP53I11, SMPDL3A, UROC1, TBC1D24, SLIRP-OT1, MYO5B, SACK1F, ADAMTS1, SGCZ, CADM3, ARIH1, TIMELESS, CCDC102A, FLJ25694, ASIC1, KPNA2, CCDC92,
DUSP16, LYPLA2, TFB2M, RNF185, ANKRD62, C17orf58, RRM1, PPP1R35, SLC9A3-OT1, AGER, KCTD14, ASF1B, GRP, USP8, FASTKD2, FBP2, ANTKMT, SCML2, PCM1, CYTH1, PRKCB, EDAR, IL10RB, CD6, ITGAD,
ANKRD30A, CDKAL1, CCDC34, CXCR2, RFXANK, OR2C3, MMP13, TUBA1C, KLHDC9, RSF1, EPPIN, SRCIN1, NNAT, E4F1, KCTD5, EIF2S2, HLA-DRB1, DZANK1, MAML2, SYNE2, DNM1P35, MTREX, PCDHB19P, ZNF12, GNB5,
SNAPC4, COBLL1, SUMO3, NMBR, C20orf96, DPM3, TAF1A, EPCIP-AS1, MGAT4C, RIBC2, STAM, ANGPT1, GALNT13, HOXD11, P2RX5, TTC8, C8orf34, KRT73, GABRP, CCL11, KLHDC8A, KLHDC2, RAB33B, MAZ, BPIFB2,
LCE1A, ABCD3, POU3F1, C14orf93, ABHD14B, PTGS2, PCYT2, DUX1, VSTM2A, UBE2D1, DNMBP, SYBU, ITFG2, MIER3, RAI1, TBC1D30, NPBWR2, TMEM74, CIRSR, LOC100129361, AMH, S100A14, PLCD1, DOCK10, TFEC,
IGSF23, SEMA3A, SMC6, ZC3H13, PAXX, PHF13, ZNF432, ADGRE2, YARS1, EMX2OS, VSNL1, CCL25, MUC19, HTRA1, OTX1, RAB44, SOX17, PER3, GPHN, SAR1B, COX7B2, TLE2, ARHGEF25, ARR3, DBX2

Gene set: A-VN-1203-2004(H5N1)_Day7-10^2pfu_22074594_GSE33263
Study: GSE33263
Link: http://www.ncbi.nlm.nih.gov/geo/query/acc.cgi?acc=GSE33263
